Pparg Deficiency mouse GSE23421 sample 1231
Mus musculus, Enrichr library Gene Perturbations from GEO

Study: GSE23421
Set type: genes differentially expressed after knockdown, knockout, mutation or overexpression of the named gene
Resource: http://www.ncbi.nlm.nih.gov/geo/

Up-regulated or higher (322):
Ccl8, Kcne4, Blnk, Ccr1, Pnpla7, Lst1, Lama1, Saa2, Gbp7, Ifit2, Tifa, Sh3bp2, D17H6S56E-5, Ube2t, Clec7a, Gprc5a, Ccl2, Trim15, Serpina10, H2-Aa, Sirpb1a, Spi1, Iigp1, Utp20, P2ry10,
Ptx3, Aif1, Melk, Ecscr, St6galnac6, Clec4d, C3ar1, Maff, Eif2s3y, Timp1, Map3k8, A730089K16Rik, Icam1, Mmp10, Clec4e, Hsph1, Chil3, Hcls1, Cxcl10, Adamts1, Mki67, Alox5ap, Hsd3b6, Csf2rb2, Lgi2,
Themis2, Ms4a6c, Cxcl3, Cfi, Gch1, Itgb2, Cenpe, Isyna1, Junb, Chst4, Ly86, Clec4a3, Lgmn, A130071D04Rik, Foxm1, Slc6a14, Uqcr10, Gpr171, Bhmt2, Wfdc17, LOC100038947, Cdca5, Pla1a, H2-Eb1, Ptk6,
Ifitm1, H19, Rerg, Aqp4, BC030870, Fcer1g, Trim30a, Il11, Plet1, Cemip, Slfn4, Serpine2, Il33, Adam8, Sectm1a, Trim10, Ifi209, Clec10a, Erdr1x, Ramp3, Adamts4, Lcp1, Stat1, Prps2, Ptgs2,
Tasl2, H2-Q7, Fgf7, Atp12a, Ms4a6b, H2-Q6, Rbp1, Psat1, Thbs4, Cyth4, Egr1, Gbp2, Hsd3b3, Ripk3, Thbs1, Gml2, Hsd3b2, Gbp2b, Nfil3, Rdh16, Slfn2, Clec4n, Zwilch, Lrg1, Slc40a1,
Pilra, Slamf8, Kif20a, Mal, Slc1a1, Stfa2l1, Srgn, Hbb-b1, Steap1, Rps9, Grem1, Cxcl2, Insl5, Apobec1, Serpina3g, Ly6d, Dapp1, Il18, Ereg, Hk2, Clec4a2, Snapc1, Adam18, Selenon, Cdkn3,
Mir100hg, B3gnt5, Il1r2, AI747448, Cd14, Saa1, Pdpn, Usp18, Stom, Selp, Smpdl3b, Nr4a1, Areg, Afg2b, S100a9, Smim33, Upp1, Ccdc198, Tyrobp, Mmp13, Apobec3, Myl7, Sgo1, Fcgr1, Tgtp1,
Capg, Sprr1a, Serpina3n, Slc7a5, Fpr2, Msl3, Mfsd2a, Ccl12, Ntn5, Ca4, Ccna2, Igtp, Lcn2, Nuf2, Slc5a9, Ly6m, Bcl2l15, Ch25h, Retnlb, Hoxa9, Ctps1, B3galt5, Ccl7, Mmp12, Shcbp1,
Eme1, Apoa4, Prc1, Hoxb13, Apoa1, Pla2g5, H2-DMb2, Cks1b, Mcm4, Rrm2, Vars1, Olfml2b, Ifitm6, Fcgr4, Clca4c-ps, Gm11545, Il22, Hba-a2, Acod1, Clca4a, Aqp8, Ncaph, Itgam, G530011O06Rik, Ifi44,
Mcub, Emb, Isg15, Ifi205, Cdk1, Atf3, Igsf6, Ifi47, Unc5cl, Hspa1a, Socs3, Tat, Pla2g2d, B3gnt7, Ubd, Defa24, Defa22, Cd38, Gbp3, Gas2l3, Il1rn, Gem, Hif1a, Duoxa2, 1200016E24RIK,
S100a14, Ly96, Serpine1, Serpina3m, Selplg, Mmp3, Dnph1, Zbp1, Fam111a, Plk1, Prdm1, Anxa8, Cxcl5, Tha1, Il18bp, S100a8, Wfdc12, 2310034G01Rik, Ccl20, Ccl11, Sting1, Cxcl13, Gna14, Klra17, Il1b,
Calhm6, Cdc6, Trp53i11, C030046G05, Spdl1, Steap2, Slfnlnc, Gbp8, Rab32, Pilrb1, Ms4a6d, Cxcl1, Pirb, Ddx3y, Prss27, Cfp, Il1rl1, Gbp10, Chrdl2, Gpx2, Nlrc5, Slc15a3, Adm, Cp, Plod3,
Cybb, Gm3579, Ms4a4c, Fut2, Ly6a, Sval1, Fgd6, Lilrb4a, Il6, Sprr2k, Nlrx1, Pla2g2a, Cxcl9, Saa3, Reg3a, Akr1c19, F13a1, Chi3l1, Itgb8, Irgm2, Rad51, Depdc1a

Down-regulated or lower (277):
C1qtnf3, Lce1h, Slc30a10, Nts, Lrat, Tbc1d24, Ang4, Rasgef1b, Cat, Fam151a, Sct, Prss23, Gip, Cytl1, Cox8b, Pdk2, Igkv12-46, Igkv8-30, G6pc1, Cidec, Abhd3, Akr1b7, Ces1g, Adck5, Ces2a,
Reep6, Igkv6-20, Ceacam18, Oplah, Cyp2d22, Tmt1b, Ppara, Zfp61, Qpct, Nat8, Bche, Slc5a4a, H2-T18, Retn, Klf15, Slc5a4b, Adipoq, Rnd2, Slc22a3, Orm1, Pck1, Depp1, Atp2b1, Trpm6, Jchain,
Kcnj13, Fasn, Slc25a45, Tcra, Pycr1, Leap2, Cry2, Slc6a20a, Slc51a, Rdh7, Plscr1l1, Osr2, Slc35e3, Aldh1a7, Pnpo, Slc47a1, Acaa1b, Tph1, Clec3b, Immp2l, Hpgd, Scd1, Osr1, Cyp2c65, Aoc1,
Ca3, Tppp, Ces1e, Abcc2, Ugt2b35, Ppl, Vnn1, Naaladl1, Alpi, Slc34a2, Mme, BB144871, Defa-rs12, Mfap3l, Entpd5, 4833414E09Rik, Ank, Slc22a4, Rbp7, Tmigd1, Fmo5, Sybu, Ighg2b, Unc5b, Mxi1,
Ugt1a10, Phgr1, Calcb, Tesc, Aqp1, LOC433053, Macrod1, Stra6l, Tmem86a, Cyp2c55, Edn2, Slc2a2, Celf5, Fabp1, Bambi, Cimap1b, Tnfrsf14, Gpihbp1, Ppfia3, Ttc36, Chga, Fam43a, Pcsk1, Ffar2, Lgals6,
Ugt2a3, Igfbp3, Dio1, Lpl, Ehhadh, Cyp4b1, 2210411A11Rik, Sult1d1, Acaa2, Retsat, Neu1, Ppargc1a, Pcolce2, Agtr1a, Rab4a, Clps, 7030407E18Rik, Lyz2, Cyp3a11, Maoa, Slc2a9, Igkv6-14, Wipf3, Ogn, Cldn8,
Triobp, Aldh1a1, Igdcc4, Ugdh, Tnni1, Ugt2b5, L3hypdh, Prap1, Slc5a11, Cbr1, BC023969, Dpyd, Ces2b, Pmp22, Tcea3, Selenbp1, B3gnt6, Mpst, Iglc3, 4633401B06Rik, Hoxd10, Amn, H2-T3, Fmo4, Gclm,
Cldn5, Cfd, Cyp4f16, Prkg2, Rbp4, Igha, Ces1d, Ephx2, S100g, Fam78a, Igkv6-23, Trim30d, Igk-V21, Hsbp1l1, Pcp4, Gstk1, Rgs17, Iglv1, Reg4, Abhd1, Amy1, Txnip, Anxa13, Pdk4, Faah,
Cda, Gpt, Acer1, Slc10a2, Adig, Arhgap20, Hal, Shisa2, Cdk5rap1, Mzb1, Hmgcs2, Atoh1, Rgs13, Igkv15-103, Slc5a6, 2310035P21Rik, Guca2b, Igkv6-25, AI448005, Cgref1, Smpx, Pparg, Tmem35a, Ugt2b36, H2-T7,
Ugt8a, Thrsp, Tsku, Nupr1, Scin, Maob, Ces2c, BC089597, Cyp2d26, Pm20d1, 9430047G12Rik, Fbp1, Abcb1a, Cdkn2b, Ces1f, Hdac11, Xist, Rab30, Arg2, Sgk1, Tmem87a, Sult1a1, Cubn, Edn1, Ceacam10,
B3galt2, Pbld2, Agmo, Nat8f5, Pnpla3, Sst, Slc27a4, Retreg1, Me1, Cyp3a25, Cox7a1, Aqp7, Fmo2, Elapor1, Acsf2, Abca8a, G0s2, Cbr3, Cyp2c68, Cyp4v3, Il15, Cd177, Sec14l2, Tppp3, Slc16a7,
Iglc2, Igsf23
